Organism: Homo sapiens
Source: Enrichr library RNAseq Automatic GEO Signatures Human
Set type: genes differentially expressed between conditions of a GEO RNA-seq study

Up-regulated or higher (250):
TSPAN2 CALCOCO2 ANK2 SYNPO WDR7 MT-ND4 ABCA6 FNIP2 ADCY9 RSPO2 DNM1P47 C1orf21 NRXN1 GREM2 PLAAT4 TP53INP2 CA2 GAP43 FYB1 GLUL SGK1 EDIL3 SMAP2 AIFM3 PER1
HPGD ANPEP LRRC7 SECISBP2L FAM107A LPAR1 RAB3B KLF9 MT-CO2 CAMK2B CLCA4 PTPN21 KAT2B CPEB4 RYR3 ATP1A3 MS4A1 CDH19 ACTG2 GPM6B KIF5A MT-ATP8 MTMR10 NEURL1 FGL2
MTATP6P1 DOCK1 C7 CHRDL1 NRSN1 ZBTB7C ENPP2 KIAA0408 MYH11 TTLL7 CTNND2 FHIP1B MCTP1 TACC1 XKR4 PDK4 LRRK2 CADM2 SAMHD1 PREX2 MTND1P23 SELENOP OGFRL1 TSC22D3 TXNIP
TAGLN RNF152 PALLD DENND4A GAS7 GRIK5 GRIK3 HPGDS APOB ADGRL3 DES MT-ND1 L1CAM CES1 VIM ZEB2 PPM1L MAPK4 RP11-124L9.1 MYLK CHGA PRSS12 NLGN1 CNR1 TENM1
TNFRSF13B DUSP1 TRPM4 TGFBR3 FKBP5 SCN7A IQCN PDCD4 CR2 KLF4 SYN2 FHL1 DMD TUBB4A GNA13 IDS ANK3 DPYSL3 CCDC80 PCSK5 ANKK1 MTCO1P12 CNN1 FOXO1 C8orf88
SCARA5 MT-ND3 SPAG9 CNTN2 PRIMA1 JCHAIN AKAP12 CADM3 MT-ATP6 SCG2 ACTA2 MROH7 CAMK4 MT-ND2 COL28A1 AFF3 PCDH9 PREX1 CPM ERBIN SYNGR1 JAM2 ATRNL1 CELF2 ASS1P6
TMOD2 MS4A12 F13A1 RBMS3 RASGRP2 ITIH5 PLP1 NOVA1 PLXNA2 GAB1 DOCK10 POU6F1 NEDD4L CPEB3 HSBP1L1 MT-CO3 ZNF75A CDR1 AKT3 STOX2 MTND2P28 CERK MT-ND4L LMOD1 SLC4A4
TBC1D10A CNTN1 GRIN1 QKI MRC1 SPIB ADGRB3 SGSM3 RGL1 EPB41L3 NUPR1 ASTN1 IGSF11 KIF5C PCDH11Y HLA-DPB1 LIFR GRIK2 NR3C1 STMN2 GGTA1P SNAP91 EML5 CRYAB PLEKHH2
GNAO1 CXCL13 PCSK2 RSPO3 RCAN2 DAAM2 PNPLA7 MT-CYB MALL MT-CO1 AMOTL1 RIPOR2 GLP2R SMIM10 ATOSA ADH1B CNTN4 CD163L1 PRKAA2 MAP1B FLRT2 RELN KCNMA1 TRMT9B ATG16L2
NPY1R KIF1A CYBRD1 SYNPO2 DDR2 PDE5A SAMD9 ZNF334 SPEG BCL2 CCN2 TPSB2 PPP1R12B MT-ND5 ZFP36 ZBTB16 NTRK3 LRRC4C ELMO1 ATP1A2 IKZF3 GRIA3 MT-ND6 AKAP6 ADCY5

Down-regulated or lower (250):
ABCA12, ABCC1, AC002075.3, ACACA, ACRV1, ADGRG1, ADM5, AHCY, AJUBA, ANLN, APLN, APOBEC1, ASF1B, ASPM, ATAD2, ATIC, AZGP1, BUB1, C1QBP, C3orf85, C9orf50, CALR, CBLIF, CBX3, CCNB1,
CCT3, CCT5, CCT7, CD63, CDC25B, CDCA7, CDH3, CDK1, CDKN1B, CENPE, CENPF, CITED4, CKAP2, CKAP2L, CLIC1, COX6A1, CPNE1, CST1, CXCL3, CXCL8, CYP19A1, DACH1, DDAH1, DEK, DIAPH3,
ECT2, EEA1, EI24, EIF2S2, EIF5B, EPRS1, ERO1A, ESF1, ESYT1, FABP5P7, FBL, FERMT1, FOXQ1, GADD45GIP1, GALNT4, GARS1, GGH, GMDS, GNL3, GPD1, GPX2, GSTP1, H1-4, H1-5, H2AC11,
H2AC16, H2AC21, H2AC25, H2AC6, H2BC11, H2BC12L, H2BC18, H2BC7, H3C11, H3C7, H4C1, H4C11, H4C13, H4C14, H4C5, HDGF, HMGA1, HSP90B1, HSPA5, HSPA9, HSPD1, HSPE1-MOB4, HSPH1, HYOU1, IARS1,
IDH1, IFIT1P1, IGFBP2, IL4I1, IMPDH1, IPO5, IQGAP3, IRX2-DT, ITGA2, JPT2, KARS1, KCNMB2, KIF15, KIF18A, KIF4A, KNL1, KREMEN2, KRT18, LAMTOR2, LARP4, LINC03040, LMNB1, LRATD2, LRPPRC, LY6G6D,
MARCKSL1, MCM8, MET, MGST1, MKI67, MLEC, MLF2, MMP1, MMP10, MMP3, MRPS35, MSL3B, MSX2, MYBL2, MYCL, MZT2B, NAA50, NCAPD2, NEBL, NECTIN1, NEK2, NME1-NME2, NOP56, NOP58, NOP9,
NQO1, ODC1, OLFM4, PAQR4, PAX9, PBK, PCNA, PDIA3, PDIA4, PDIA6, PDRG1, PDX1, PEBP1, PEMT, PERP, PHB1, PKP1, PKP4, PLAU, PLXNA1, PPIB, PRAP1, PRDX4, PRKDC, PRR36,
PTMA, PTMAP5, QPCT, RACGAP1, RBCK1, RBMY2TP, RCN1, RMI2, RNF183, RP1-34B20.21, RP11-134F2.8, RP11-155G14.5, RP11-500M8.7, RP11-514P8.7, RP11-533K9.3, RP11-601H16.1, RP11-831F12.3, RP5-1187M17.10, RPL35AP31, RPL36, RPP40, RPS21, RRM2, S100A11, S100P,
SAPCD2, SDC1, SERPINA1, SF3B3, SINHCAF, SKA3, SLC12A2, SLC16A1, SLC1A5, SLC22A3, SLC38A1, SLC5A6, SLC7A1, SMARCC1, SMC2, SMC4, SMOX, SNRPB, SNX5, SORD, SORD2P, SOSTDC1, SOX9, SPINT2, SRPK1,
SRXN1, SSB, STC2, STK38L, SULT1C2, SULT1C3, TKT, TLCD3A, TLX1, TMBIM6, TMED2, TMEM265, TMPO, TMSB4XP6, TMT1B, TOP2A, TPI1, TPX2, TTYH3, UTP20, VEGFA, WDR43, XCL1, XPOT, YBX1P1

Set: Rna-Sequencing GSE141746 1
Study: GSE141746
